Gene list: Genes Down-Regulated In NES144 Changed Genes In Cerebellum Of 4 Mon A39 HD Mice GSE3248
Species: Mus musculus
Database: Enrichr library HDSigDB Mouse 2021
Study: GSE3248
Set type: gene signatures collected for Huntington's disease research
Resource: https://www.hdinhd.org/

Genes (31):
Igfbp5, Btg1, Pcp4, Ywhah, Atl2, Tmem119, Snrk, Neurod1, Homer3, Kctd12, Rgs8, Calb1, Gad1, Plp1, Fam117a, Fam107b, Nr4a2, Kcnma1, Eomes, Ppp1r17, Atp2a2, Mmp17, Nab2, Col18a1, Aldoc,
Mogat2, Kalrn, Inpp5a, Atp2a3, Nsg1, Itpr1
